# Genes Changed In Human HD Cingulate Cortex Vs Control PMID32070434

Organism: Homo sapiens
Source: Enrichr library HDSigDB Human 2021
Set type: gene signatures collected for Huntington's disease research
Resource: https://www.hdinhd.org/

Genes (987):
LGALS9B, SERPINH1, LRG1, SMIM17, WNT1, KRT33A, PPP1R2B, CLEC18B, IGLC6, IGKV3-20, ALOX5AP, STAC2, YAP1, NDE1, GPHN, POU4F2, SLC16A14, NUTM2E, PKN3, IGFN1, MECOM, SFTPA1, ATP6V1C1, CSF1, S100A11,
AMY1C, CSF1R, KCNE3, SLC7A2, KCNH5, SYNGR3, AGTR1, HPR, ATP13A2, IGKV3D-11, KLHL35, KCP, HCLS1, CHRM5, ABCC12, DOCK8, RGS4, SLC52A3, MYLK2, NFKB2, CD44, CHST5, USP11, MYLK3, SPTSSB,
ADH1A, CYP19A1, CCL2, SLC2A3, WAS, MYOT, TYROBP, SVOP, HLA-DRB4, FCGBP, HMGCLL1, MT1X, IGKV1D-8, EGFR, PDGFRL, MMRN1, LILRA5, ZNF804B, DPY19L2, MYO3B, FBXO40, COL19A1, PNPLA5, KIF1C, SMIM18,
KCNE4, NUDT11, KIAA1217, TRAV8-1, GNG13, TPH2, OTOS, NOMO3, NECTIN4, ATOH8, UCP2, MRGPRF, DACH1, PLAC8, ISLR2, HMOX1, SPHKAP, OR2W3, IGHG4, MAPK15, ICAM1, HIC1, LYZ, HIF3A, A4GALT,
C1QB, FTH1P19, LEF1, PDK4, FABP1, NFAM1, CNTNAP5, HLA-DQA1, DTL, AMIGO2, GLDC, ADAMTS19, RUMY2, PFKFB1, GYS2, H1-2, PAPOLB, OR7A17, GEM, H2AC8, IGKV4-1, IFITM1, ADH1B, TLL1, TBX15,
FFAR4, FCGR2B, SPATA31A5, HOXC4, GALNTL6, PARM1, VSX2, MMEL1, ITGB4, MNX1, HLA-DRA, TUBB3, PNOC, ATAD3C, ZIC5, LRRC32, KCNH7, BCAR3, SLC16A9, NKX6-1, SNAP25, LHX1, CCDC42, FHIP1A, RIPK4,
EXOC3L4, RFTN2, FLYWCH2, TMT1B, ZBED6, S100A9, PPP1R17, SIGLEC5, ADGRE1, SAMD11, SIGLEC14, GREM2, CD244, GAB3, PLEKHF1, CD163, NANOGP1, KLHL10, PTPRR, CD200R1, TMEM196, IGHG2, CSF3R, TESMIN, SLC51B,
BAG3, IL1R1, S100A4, HTR6, SERTM1, IRAK3, NUTM2F, HPGDS, NANOGP8, PKP3, FCGR2A, IGHV3OR16-17, MAEL, FKBP5, TLR5, KCNJ13, OCA2, QRFPR, TECTA, IGKV3-15, GPT2, CACNA1F, CD86, AP1S1, GABRR2,
IL15RA, PDGFRB, NEUROD6, PLA1A, SNX20, ZC3H12A, FEZF1, RESP18, SELENOP, PCDHGC5, LCN10, MTHFD2, TMEM200A, CCK, FOSL1, APOLD1, APOL1, CCKBR, PRKCG, SLC4A10, PARD3, GLRA2, EFNA4, MFNG, NFATC1,
KLHL6, TCP11, ATAD3B, EPHA5, TLR4, MT2A, ITGB2, FCGR3A, PXDC1, TNFRSF11B, ACP3, ABRA, SLC14A1, GRTP1, IGKV1-8, HOXC13, SELL, NUDT10, LMO1, DMBT1L1, OTOGL, SCIN, HAND1, ASB2, SLCO4A1,
NTSR1, IL1R2, TBX5, HIGD1C, IGHG3, TNFRSF10D, PARVG, CPNE8, FOXD1, SYP, OR2T6, FGF10, NUDT18, CXCR2, COL13A1, RNASE3, RTP1, NWD1, IP6K3, KCNQ5, TNFRSF10A, LSM11, FBXO9, KCNJ15, HAND2,
IGKV2D-24, SLC15A3, CYB5R1, SH2D1A, IRF8, GABRG2, CCR9, OSR1, STON1, MAS1, HOXC8, GAPT, OR10AC1, OVOL2, TASL, IGLC3, SFTPA2, HLA-DMB, KRTAP16-1, ADAMTS2, SCG2, LAPTM5, SV2B, FCMR, NWD2,
PPEF1, LBP, APLNR, IGHV3-11, CACNA1S, SLC7A4, LBX2, UCHL1, TLDC2, KLK7, DAPP1, HTR2C, MIR124-2, HSPB1, C1QTNF9, ZIC2, RGS7BP, TNFRSF10B, MSLN, IGKV1-33, PLOD3, MS4A6E, TFEC, SPATA31C1, RELL2,
PON2, FAM151A, PADI2, FLT1, SLC2A5, PTAFR, LGALS9, CASP4, GRIN3A, LOXHD1, SLIT3, ITK, IGHV6-1, GLI1, RPS6KL1, SIPA1, CYTIP, GALNT15, HOXD11, LYRM9, SERPINA1, SYT10, SLC60A1, LGALS9C, FZD7,
VSIG1, SNURF, LYVE1, WSCD2, NRIP3, ARHGAP20, STOML1, GLRA3, SIDT1, MPZL2, CP, SPATA31A3, WWTR1, KRT1, DCTPP1, EVI2B, TSPAN11, IL9, CCR2, IL1RAPL2, MAP1LC3B, OR1F1, IL18, PRRG4, IGHA2,
PCDHAC2, GATA2, ITGA5, BNC2, ARMC2, SLC32A1, PTPN3, LRP4, PRKY, TJP2, MZB1, CD93, VSIR, SLAMF8, SMTN, CDH23, SSTR4, FAM234B, MS4A4E, MS4A4A, DDX24, PTPN6, PTPRC, CASS4, ATP5MC3,
CTSS, VAMP2, LRRC49, CDK2, CHST6, STXBP1, SMAD6, CCNA1, RASL12, SELPLG, CD14, IL13RA1, SLC11A1, ALDH1A2, KRT83, HNRNPH2, ST8SIA2, DCLK1, HVCN1, KNCN, HK2, ITPRIP, BDNF, STX11, OR2T33,
TDRD5, SEMA3F, FAM167B, DIRAS2, SLC30A3, TNN, SPP1, TNIP3, FER1L6, PITX1, NCF4, KCNK4, FSTL4, SVOPL, EMX2OS, IARS1, IGKV3-7, EPCAM, SLC12A1, MSR1, PGAM4, LMNTD1, GPR4, SLC27A6, TLR3,
SYNPO2, SMYD2, C7, OR2T12, GAD2, TNFSF8, ABCC2, DAB1, KRT5, MS4A14, GPCPD1, SPATA31A1, SOX9, RUMY4, RUMY3, PGPEP1L, RTN1, SLC22A25, LAIR1, KIF9, ADGRG7, PIK3R6, NCOA7, MME, IGKV2-24,
TRIM34, ENTPD4, ID3, PGLYRP4, MS4A8, MUC5AC, NNAT, KLHL14, GMPR, AHNAK, UTS2B, HPCA, CLIC1, CHST3, DPY19L2P2, PDK3, LAIR2, RFX6, B4GALNT2, PCDHGB6, FAM135B, OSTN, ZNF217, RBP4, NUTM2B,
NOMO2, HLA-DOA, FNDC9, SGO1, SPATA31E1, MARCHF3, CALM1, TRIP13, FAM209B, SYTL4, GOLT1A, CLDN4, DOK1, OR1F2P, RGS18, ZFP36L2, SULT1C3, DNAH3, TYRP1, PGAM1, KCNK2, SPATA31A7, BICDL2, CDCA5, KCNB2,
PPP1R2, CD200R1L, SLC22A9, OR2T8, B4GALT1, SH2D2A, UNC5D, RUMY1, HDAC1, APOL2, IGKV3D-15, ANGPT2, THEMIS, MYBPH, NYAP2, ATOH7, ADAMTS3, F7, PAX1, SAP25, TGM3, PKLR, SERPINE1, TPSB2, NPY2R,
AZGP1, NPAS4, WFIKKN2, WDR55, FREM3, RAB27B, SHOX2, TAFA2, STAB1, CACNA1B, GPR149, SLIT1, KRT7, HSD11B2, COMP, AGBL4, ADCYAP1, RAB3B, LRTM2, THPO, KRT13, BRIP1, CCDC87, HLA-DRB3, TLR2,
DYNLT3, SLC39A12, IL2RG, ULBP3, SRARP, DDIT4, DOP1B, NXPH4, UBE2QL1, GMNN, SIX6, INPP5D, CHRNA9, SLC22A17, DSG2, IL17RB, IGKV1OR2-108, PLIN4, PTER, PRMT8, NFATC2, RSPO2, FZD2, MCHR1, STEAP4,
RFX8, PRSS12, FNDC11, EMC7, TNFRSF10C, CRYBB1, SLC6A12, RAB20, GAP43, TAAR3P, TRAV8-3, IFITM3, FAM163B, GCNT4, PTPRN, TRIML2, OLFM3, XKR4, PNMA5, CLDN16, SYT4, SCN7A, PILRB, STYK1, TCEAL5,
CENPF, IGKV1D-33, PDYN, TBC1D9, ADAM28, STXBP5L, TPSAB1, CCR1, AQP1, PPP1R2P1, CLEC4E, COL26A1, POU4F1, GLIS3, NETO2, HTR7, TUBB2A, KCNJ1, CLEC5A, IGHA1, PROKR2, RSPH14, FCRLA, IGHG1, RUNX3,
PLIN1, ZFP36, CGREF1, CD4, GPR61, OXGR1, BARX2, IGKV1-12, KCNK3, NPBWR1, GPR146, LYZL4, CIITA, ITPKB, CLMN, TFAP2C, ULBP2, BARX1, PLCG2, COL25A1, LAT2, LRRC24, GJA1, GBP3, ANKRD66,
ANKRD22, KCNIP4, NCALD, ERC2, NUTM2D, GGT7, MS4A7, CHGB, C1QTNF9B, ATP6V1D, ZBBX, RNASE2, FOXF1, GPRIN2, GFAP, CCR5, IGKV2-30, HTR3A, FGR, CLEC18C, CNTNAP1, CEBPD, EVX1, L1TD1, TLR6,
CDH8, CHML, C4B_2, NOS3, MAP10, GDA, AGBL1, TGFB3, KCNV1, CNTN5, SLC23A3, GJA5, IGKV3D-7, HLA-DRB1, FCGR3B, THEMIS2, HSPB3, DDIT4L, OR7A10, TWIST2, DOCK2, SLC7A7, VSIG4, TLR1, LCP1,
SASH3, FAM209A, NEK2, TNFRSF12A, RNASE6, DEPP1, H2BC5, CLPS, SMIM24, GRM5, LORICRIN, ATP6AP1, TRIP10, CD83, TUBG1, CHRM4, FOXA3, STRA6LP, RTL4, TRIM6, CHRM2, ANKRD63, FLT3, IL18R1, C4A,
ASTL, TLR7, OR7C1, TINAGL1, CASP5, KLK5, COLEC12, AMY1A, RIT2, TUBAL3, ADRA2A, HOXD10, ADAD2, SOCS3, CYBA, SLC22A10, TULP1, PPM1E, DPY19L2P1, HOXC12, ST6GALNAC5, ADORA3, TMEM156, HLA-DRB5, ATAD3A,
DNAJC5G, KCNH1, ZCCHC18, EBI3, GPR52, PTPRQ, SLC2A14, PPBP, CD37, PECAM1, MAFF, ADIPOR2, PITX2, PLCXD2, HP, NPFFR2, LRRC4C, OXCT1, NXPH2, IKZF1, NUTM2G, AHRR, IFITM2, DLK2, DUSP13B,
CSN1S1, ULBP1, ARK2C, FBLN1, FCGR2C, SOWAHB, CDC42BPG, CXCL10, SULT1C4, SLC1A5, TPBG, CMTM7, NCMAP, HOXA5, IGKC, PLPPR4, GALNT17, GRP, TAC1, CCDC194, DNAH2, AMY1B, RFC3, SPN, NOMO1,
CD109, FPR1, TM6SF1, EPHA8, FTHL17, CHRNB2, SST, ZFP36L1, TMIGD3, AMY2A, NELL2, SULT1B1, OSMR, GPR183, KATNB1, TLR8, IGHV3OR16-8, RANBP3L, C3, NUTM2A, PLCH1, PCK1, CHST13, LCN6, GJD2,
SPATA31C2, ADTRP, SLC26A4, YBX3, EN1, MAL2, MS4A6A, FYB1, RXFP1, TPBGL, IGLC2, CXCR1, DNAJB7, STON1-GTF2A1L, ADPRH, CD36, GBP2, CLSTN2, AEBP1, FAM89A, C1QL3, NOXO1, CNTN6, MAD2L1BP, TNFRSF1B,
HOXA11, CRH, HSPA1A, ARMC12, CMKLR1, LUZP2, IGKV3-11, DRD5, ADH1C, OR7C2, SLN, C3AR1, WNT4, HIPK4, RPE65, IGKV3OR2-268, GJA4, OPRM1, RFX4, CDKL4, UHRF1, DGKI, NANOG, SIX5, CRYAB,
GALR1, NELL1, IGKV1D-43, CSTA, ENTPD3, ANGPT1, SLITRK1, PCSK1, NUP210L, LNP1, TMPRSS13, EMP1, S100A8, FBLN7, CAVIN2, PHYHD1, PCP4, ETV3L, CDA, GABRA3, EVC2, H2AC4, NGFR, HOXD9, SRGN,
RGS1, NLRC5, NPC1L1, PRKX, TXNIP, LBX1, BCL6B, ZCCHC12, CLEC4D, AMY2B, GBP1, AJUBA, PIWIL1, CRYM, PRRG3, SYK, DSG3, C4B, OR11H4, SCML4, GPR68, CLEC18A, SLC39A10, NMU, GABRQ,
CALB1, GLI2, TRPC5, MECR, SERPINA5, IQCC, HOXA10, FOXJ1, MLIP, PROK2, SLC17A6, CD74, PCYOX1L, CSF3, CLRN3, TRDC, SCAI, IGKV3D-20, NAP1L2, SNRPN, KCNS2, C1QA, TPD52L1, ADAMTS1, HOXC10,
RAB36, LYPD8, FBXL7, CRYBA1, HLA-DQA2, SPATA31A6, MAP1LC3B2, CKM, IGKV2D-30, DYNC1I1, SNAI1, SLC1A6

Study: PMID:32070434
